Organism: Homo sapiens
Source: Enrichr library Proteomics Drug Atlas 2023
Set type: proteins whose abundance changes after treatment with a compound
Resource: https://www.nature.com/articles/s41587-022-01539-0

Up-regulated or higher (145):
- RGS12 (regulator of G protein signaling 12)
- ZNF146 (zinc finger protein 146)
- KLHDC8B (kelch domain containing 8B)
- GSE1 (Gse1 coiled-coil protein)
- ALDH1A1 (aldehyde dehydrogenase 1 family member A1)
- PRRX2 (paired related homeobox 2)
- BSN (bassoon presynaptic cytomatrix protein)
- ERVMER34-1 (endogenous retrovirus group MER34 member 1, envelope)
- DUOX1 (dual oxidase 1)
- ZNF778 (zinc finger protein 778)
- SGMS1 (sphingomyelin synthase 1)
- QTGAL (queuosine-tRNA galactosyltransferase)
- SLC71A2 (solute carrier family 71 member 2)
- CRPPA (CDP-L-ribitol pyrophosphorylase A)
- PEX12 (peroxisomal biogenesis factor 12)
- NR1D2 (nuclear receptor subfamily 1 group D member 2)
- ABCB11 (ATP binding cassette subfamily B member 11)
- RHBDF1 (rhomboid 5 homolog 1)
- TACC3 (transforming acidic coiled-coil containing protein 3)
- ZMYND19 (zinc finger MYND-type containing 19)
- AUNIP (aurora kinase A and ninein interacting protein)
- ZNF721 (zinc finger protein 721)
- FAM76B (family with sequence similarity 76 member B)
- H3C1 (H3 clustered histone 1)
- ZNF267 (zinc finger protein 267)
- ZNF57 (zinc finger protein 57)
- RGN (regucalcin)
- AZGP1 (alpha-2-glycoprotein 1, zinc-binding)
- ZNF551 (zinc finger protein 551)
- CDKN3 (cyclin dependent kinase inhibitor 3)
- TRIM14 (tripartite motif containing 14)
- NAP1L1 (nucleosome assembly protein 1 like 1)
- MANEA (mannosidase endo-alpha)
- ZNF653 (zinc finger protein 653)
- ZNF652 (zinc finger protein 652)
- SLMAP (sarcolemma associated protein)
- SLC19A2 (solute carrier family 19 member 2)
- ZNF480 (zinc finger protein 480)
- AP4S1 (adaptor related protein complex 4 subunit sigma 1)
- LIN54 (lin-54 DREAM MuvB core complex component)
- TMEM9 (transmembrane protein 9)
- SOX7 (SRY-box transcription factor 7)
- HNRNPU (heterogeneous nuclear ribonucleoprotein U)
- RASSF8 (Ras association domain family member 8)
- NAGPA (N-acetylglucosamine-1-phosphodiester alpha-N-acetylglucosaminidase)
- TUB (TUB bipartite transcription factor)
- HAL (histidine ammonia-lyase)
- SESN1 (sestrin 1)
- SPRYD3 (SPRY domain containing 3)
- SLC2A4RG (SLC2A4 regulator)
- EPHA5 (EPH receptor A5)
- CCDC97 (coiled-coil domain containing 97)
- MOCS2 (molybdenum cofactor synthesis 2)
- BIRC5 (baculoviral IAP repeat containing 5)
- FBXW7 (F-box and WD repeat domain containing 7)
- ODC1 (ornithine decarboxylase 1)
- RWDD3 (RWD domain containing 3)
- LSM11 (LSM11, U7 small nuclear RNA associated)
- CEP112 (centrosomal protein 112)
- SPATA33 (spermatogenesis associated 33)
- B4GALT5 (beta-1,4-galactosyltransferase 5)
- ZNF142 (zinc finger protein 142)
- TRAIP (TRAF interacting protein)
- PPIE (peptidylprolyl isomerase E)
- N4BP3 (NEDD4 binding protein 3)
- RAPGEF5 (Rap guanine nucleotide exchange factor 5)
- RAD51 (RAD51 recombinase)
- ZFAND2A (zinc finger AN1-type containing 2A)
- VCF1 (VCP nuclear cofactor family member 1)
- ROS1 (ROS proto-oncogene 1, receptor tyrosine kinase)
- KLHL2 (kelch like family member 2)
- PLCL2 (phospholipase C like 2)
- NEK3 (NIMA related kinase 3)
- MARCHF7 (membrane associated ring-CH-type finger 7)
- RNF4 (ring finger protein 4)
- PRKX (protein kinase cAMP-dependent X-linked catalytic subunit)
- MTSS1 (MTSS I-BAR domain containing 1)
- B3GALNT2 (beta-1,3-N-acetylgalactosaminyltransferase 2)
- TPGS2 (tubulin polyglutamylase complex subunit 2)
- ZNF410 (zinc finger protein 410)
- MKX (mohawk homeobox)
- POLH (DNA polymerase eta)
- ZNHIT3 (zinc finger HIT-type containing 3)
- MLLT10 (MLLT10 histone lysine methyltransferase DOT1L cofactor)
- UBE2A (ubiquitin conjugating enzyme E2 A)
- ZBED6 (zinc finger BED-type containing 6)
- KIAA0753 (KIAA0753)
- TRAM2 (translocation associated membrane protein 2)
- MCPH1 (microcephalin 1)
- OTX1 (orthodenticle homeobox 1)
- TOPORS (TOP1 binding arginine/serine rich protein, E3 ubiquitin ligase)
- SERF2 (small EDRK-rich factor 2)
- TFAP4 (transcription factor AP-4)
- FBRSL1 (fibrosin like 1)
- ZDHHC6 (zDHHC palmitoyltransferase 6)
- STYK1 (STY kinase 1)
- TIGD5 (tigger transposable element derived 5)
- RNF17 (ring finger protein 17)
- GNAZ (G protein subunit alpha z)
- CUX2 (cut like homeobox 2)
- DNAH2 (dynein axonemal heavy chain 2)
- ZRANB1 (zinc finger RANBP2-type containing 1)
- MAN2C1 (mannosidase alpha class 2C member 1)
- FUT1 (fucosyltransferase 1 (H blood group))
- JDP2 (Jun dimerization protein 2)
- MBP (myelin basic protein)
- ZNF460 (zinc finger protein 460)
- SLC39A8 (solute carrier family 39 member 8)
- MZT2B (mitotic spindle organizing protein 2B)
- MERTK (MER proto-oncogene, tyrosine kinase)
- STK17A (serine/threonine kinase 17a)
- PDE3B (phosphodiesterase 3B)
- TMEM64 (transmembrane protein 64)
- ZNF587 (zinc finger protein 587)
- KLHL29 (kelch like family member 29)
- ZIC5 (Zic family zinc finger 5)
- PACRGL (parkin coregulated like)
- SEMA4F (ssemaphorin 4F)
- TAF1D (TATA-box binding protein associated factor, RNA polymerase I subunit D)
- SMIM12 (small integral membrane protein 12)
- GREB1L (GREB1 like retinoic acid receptor coactivator)
- PIP (prolactin induced protein)
- STAB1 (stabilin 1)
- SBSN (suprabasin)
- ITGB1BP1 (integrin subunit beta 1 binding protein 1)
- HYLS1 (HYLS1 centriolar and ciliogenesis associated)
- RTN4RL2 (reticulon 4 receptor like 2)
- MAGEA2 (MAGE family member A2)
- USP54 (ubiquitin specific peptidase 54)
- PSRC1 (proline and serine rich coiled-coil 1)
- TLCD3A (TLC domain containing 3A)
- FNIP1 (folliculin interacting protein 1)
- CLUH (CLUH binding protein of NUMT mRNA)
- EXPH5 (exophilin 5)
- RUBCN (rubicon autophagy regulator)
- LEPROTL1 (leptin receptor overlapping transcript like 1)
- DONSON (DNA replication fork stabilization factor DONSON)
- CARD10 (caspase recruitment domain family member 10)
- SNTA1 (syntrophin alpha 1)
- ASB3 (ankyrin repeat and SOCS box containing 3)
- MORC4 (MORC family CW-type zinc finger 4)
- SIPA1L2 (signal induced proliferation associated 1 like 2)
- EEF1AKMT4-ECE2 (EEF1AKMT4-ECE2 readthrough)
- ATAD5 (ATPase family AAA domain containing 5)
- CCDC71 (coiled-coil domain containing 71)

Down-regulated or lower (143):
- GLRX5 (glutaredoxin 5)
- SYTL1 (synaptotagmin like 1)
- NR4A1 (nuclear receptor subfamily 4 group A member 1)
- KRT222 (keratin 222)
- NUCB1 (nucleobindin 1)
- TACSTD2 (tumor associated calcium signal transducer 2)
- VGF (VGF nerve growth factor inducible)
- SAMD8 (sterile alpha motif domain containing 8)
- ACADS (acyl-CoA dehydrogenase short chain)
- SRF (serum response factor)
- NDUFAB1 (NADH:ubiquinone oxidoreductase subunit AB1)
- AASDH (aminoadipate-semialdehyde dehydrogenase)
- YIPF1 (Yip1 domain family member 1)
- RAB5IF (RAB5 interacting factor)
- SRR (serine racemase)
- ATXN1L (ataxin 1 like)
- FGFBP1 (fibroblast growth factor binding protein 1)
- MYL9 (myosin light chain 9)
- TPM4 (tropomyosin 4)
- ZBTB41 (zinc finger and BTB domain containing 41)
- TMC4 (transmembrane channel like 4)
- COX6B1 (cytochrome c oxidase subunit 6B1)
- HSD11B2 (hydroxysteroid 11-beta dehydrogenase 2)
- NEU1 (neuraminidase 1)
- KLHDC2 (kelch domain containing 2)
- GMCL2 (germ cell-less 2, spermatogenesis associated)
- ATP6V1F (ATPase H+ transporting V1 subunit F)
- CSTF2 (cleavage stimulation factor subunit 2)
- DBI (diazepam binding inhibitor, acyl-CoA binding protein)
- IGSF8 (immunoglobulin superfamily member 8)
- RNASET2 (ribonuclease T2)
- SETD5 (SET domain containing 5)
- GAS2L1 (growth arrest specific 2 like 1)
- VWA5B2 (von Willebrand factor A domain containing 5B2)
- MFSD6 (major facilitator superfamily domain containing 6)
- RNF185 (ring finger protein 185)
- LGALS3 (galectin 3)
- ALDH1L2 (aldehyde dehydrogenase 1 family member L2)
- IFITM3 (interferon induced transmembrane protein 3)
- LYSMD3 (LysM domain containing 3)
- LPIN1 (lipin 1)
- SGCB (sarcoglycan beta)
- PHF1 (PHD finger protein 1)
- GRAMD2B (GRAM domain containing 2B)
- FTH1 (ferritin heavy chain 1)
- SLC67A1 (solute carrier family 67 member 1)
- PCSK9 (proprotein convertase subtilisin/kexin type 9)
- CCDC158 (coiled-coil domain containing 158)
- GPRASP2 (G protein-coupled receptor associated sorting protein 2)
- C4BPA (complement component 4 binding protein alpha)
- HEXIM2 (HEXIM P-TEFb complex subunit 2)
- PAFAH1B2 (platelet activating factor acetylhydrolase 1b catalytic subunit 2)
- TMEM135 (transmembrane protein 135)
- PPME1 (protein phosphatase methylesterase 1)
- TM7SF2 (transmembrane 7 superfamily member 2)
- WDSUB1 (WD repeat, sterile alpha motif and U-box domain containing 1)
- MON1B (MON1 vesicular trafficking associated B)
- PTPRD (protein tyrosine phosphatase receptor type D)
- ABCD1 (ATP binding cassette subfamily D member 1)
- PCTP (phosphatidylcholine transfer protein)
- LAMC2 (laminin subunit gamma 2)
- APOE (apolipoprotein E)
- SLFN5 (schlafen family member 5)
- MSLN (mesothelin)
- USP20 (ubiquitin specific peptidase 20)
- MROH6 (maestro heat like repeat family member 6)
- IRF9 (interferon regulatory factor 9)
- VMA12 (vacuolar ATPase assembly factor VMA12)
- HEMK2 (HemK methyltransferase 2, ETF1 glutamine and histone H4 lysine)
- GID8 (GID complex subunit 8 homolog)
- HSBP1 (heat shock factor binding protein 1)
- FBXL8 (F-box and leucine rich repeat protein 8)
- NUCB2 (nucleobindin 2)
- ARHGEF40 (Rho guanine nucleotide exchange factor 40)
- SLC26A6 (solute carrier family 26 member 6)
- DPY30 (dpy-30 histone methyltransferase complex regulatory subunit)
- ACTBL2 (actin beta like 2)
- CASP4 (caspase 4)
- TPPP (tubulin polymerization promoting protein)
- TOMM5 (translocase of outer mitochondrial membrane 5)
- FGB (fibrinogen beta chain)
- RBL2 (RB transcriptional corepressor like 2)
- HM13 (histocompatibility minor 13)
- GGACT (gamma-glutamylamine cyclotransferase)
- SLC39A4 (solute carrier family 39 member 4)
- SEMA3C (semaphorin 3C)
- ST6GALNAC4 (ST6 N-acetylgalactosaminide alpha-2,6-sialyltransferase 4)
- DNAL4 (dynein axonemal light chain 4)
- ODF2L (outer dense fiber of sperm tails 2 like)
- CEMIP (cell migration inducing hyaluronidase 1)
- RAB6B (RAB6B, member RAS oncogene family)
- HKDC1 (hexokinase domain containing 1)
- MAP2 (microtubule associated protein 2)
- ABCD4 (ATP binding cassette subfamily D member 4)
- GLT8D2 (glycosyltransferase 8 domain containing 2)
- MT1X (metallothionein 1X)
- NDRG1 (N-myc downstream regulated 1)
- RBX1 (ring-box 1)
- DEAF1 (DEAF1 transcription factor)
- F10 (coagulation factor X)
- ATP9A (ATPase phospholipid transporting 9A)
- ADIRF (adipogenesis regulatory factor)
- FBXO33 (F-box protein 33)
- SPC24 (SPC24 component of NDC80 kinetochore complex)
- PNPLA8 (patatin like domain 8, phospholipase A2)
- HBA1 (hemoglobin subunit alpha 1)
- RNASEL (ribonuclease L)
- AXIN2 (axin 2)
- TMEM177 (transmembrane protein 177)
- ZNF561 (zinc finger protein 561)
- KIF21B (kinesin family member 21B)
- PDCD4 (programmed cell death 4)
- LGALS1 (galectin 1)
- MCEE (methylmalonyl-CoA epimerase)
- TIGD1 (tigger transposable element derived 1)
- EPN3 (epsin 3)
- GON7 (GON7 subunit of KEOPS complex)
- UBTD1 (ubiquitin domain containing 1)
- ABHD17A (abhydrolase domain containing 17A, depalmitoylase)
- CLTB (clathrin light chain B)
- TMSB10 (thymosin beta 10)
- TM7SF3 (transmembrane 7 superfamily member 3)
- SLC25A4 (solute carrier family 25 member 4)
- RAB40C (RAB40C, member RAS oncogene family)
- ASTE1 (asteroid structure-specific endonuclease 1)
- F5 (coagulation factor V)
- LAMB2 (laminin subunit beta 2)
- ANKRD24 (ankyrin repeat domain 24)
- FN1 (fibronectin 1)
- RGL3 (ral guanine nucleotide dissociation stimulator like 3)
- AASS (aminoadipate-semialdehyde synthase)
- ABHD3 (abhydrolase domain containing 3, phospholipase)
- PSMB10 (proteasome 20S subunit beta 10)
- ERG28 (ergosterol biosynthesis 28 homolog)
- LANCL3 (LanC like family member 3)
- NR4A2 (nuclear receptor subfamily 4 group A member 2)
- PCLO (piccolo presynaptic cytomatrix protein)
- COQ4 (coenzyme Q4)
- R3HDM4 (R3H domain containing 4)
- STOML1 (stomatin like 1)
- FAM219B (family with sequence similarity 219 member B)
- MISP3 (MISP family member 3)
- HACE1 (HECT domain and ankyrin repeat containing E3 ubiquitin protein ligase 1)

Gene list: CHEMBL2041153
